Organism: Homo sapiens
Source: Enrichr library LINCS L1000 Chem Pert
Set type: genes differentially expressed after treatment with a drug or compound
Resource: https://clue.io/

Up-regulated or higher (88):
AASS, ABHD6, ACSF2, ADH5, AK2, AKR1B1, ALDH3A2, ALOX5AP, AOX1, APEH, APOE, ARHGEF18, ARID5B, ASB4, ASMT, BICD1, BLTP1, CALM1, CARMIL1, CASP2, CD163, CD24, CD3E, CDC40, CDK10,
CEP57, CEP68, CLN5, CLU, COPS8, CRY2, CYP4A11, DDB2, DDIT4, DENND2D, DLEC1, DPT, DSN1, EFNB3, ELOC, ENSA, ERG28, FAM149B1, FAM234B, FKBP1A, FOXG1, GABRP, GAPVD1, GDF10, GUF1,
H3C11, HAB1, HNRNPAB, HOXA6, HPCAL4, HTR3A, HUNK, HUS1, IFT74, IGFBP1, IGFBP2, IL13RA1, INHBE, ITPK1, KAZALD1, MFSD1, MIA2, MYO1F, NPM1, NR1H2, NRG1, OSM, P2RY2, P4HTM, PDIA6,
PKP3, PLEKHH3, POU4F3, PPP1R7, PSD4, PTMA, RAD51C, RAP1GAP, STAT3, SYK, TPI1, UGCG, VIPAS39

Down-regulated or lower (73):
CDC14A DAXX TCF7 DDX4 GPLD1 AOX1 BCKDHB CIAO3 TFDP1 CHIC2 TMEM109 ANKRD12 HOXD11 RAB11FIP2 ATP5MJ ARL4C WASF3 IL22RA1 KLF3-AS1 ALDH9A1 ASB1 CD47 BBS4 QTGAL ZC2HC1C
ELMO1 KLHDC8A ALDOA FPGS ATP8B4 HFE QTMAN PTPN21 P3H2 ALDOB PSME2 MAPKBP1 GNL3L HSP90AA1 C2CD2 DBI LSR SGCB ITIH3 GPATCH3 BMAL1 ZNF862 SMAD3 CEND1 BAD
PGM5 WASHC3 PSMD10 STAT5B DNPH1 EGFR DBH CDKL5 CNIH1 EML3 COL4A6 APAF1 NR3C2 EIF4G1 IL27RA CENPC CLEC1B KNOP1 DPY19L2P2 TIMM17B MYL9 OGT EPHB6

Gene set: CPC006 JHUEM2 6H-teniposide-1.25
